# Trametinib (DMSO_A-172

Organism: Homo sapiens
Source: Harmonizome dataset Tahoe Therapeutics Tahoe 100M Perturbation Atlas
Set type: drug perturbation
Association: gene-drug perturbation associations by differential expression of gene following drug perturbation
Measurement: gene expression by RNA-seq

Trametinib (DMSO perturbation in A-172 cell line (Tahoe Therapeutics)

Increased expression (100):
- KCNMA1 (potassium calcium-activated channel subfamily M alpha 1)
- DCBLD2 (discoidin, CUB and LCCL domain containing 2)
- ABCA1 (ATP binding cassette subfamily A member 1)
- FLNB (filamin B)
- FBN1 (fibrillin 1)
- AKAP12 (A-kinase anchoring protein 12)
- SPTBN1 (spectrin beta, non-erythrocytic 1)
- LOXL2 (lysyl oxidase like 2)
- NAV2 (neuron navigator 2)
- ARHGEF10 (Rho guanine nucleotide exchange factor 10)
- KLF7 (KLF transcription factor 7)
- SEPTIN9 (septin 9)
- CRIM1 (cysteine rich transmembrane BMP regulator 1)
- SBF2 (SET binding factor 2)
- OGA (O-GlcNAcase)
- PSD3 (pleckstrin and Sec7 domain containing 3)
- SIPA1L3 (signal induced proliferation associated 1 like 3)
- DPYSL2 (dihydropyrimidinase like 2)
- SQSTM1 (sequestosome 1)
- CD109 (CD109 molecule)
- FNIP1 (folliculin interacting protein 1)
- ARRDC3 (arrestin domain containing 3)
- HNRNPA2B1 (heterogeneous nuclear ribonucleoprotein A2/B1)
- ANKRD36 (ankyrin repeat domain 36)
- RUNX1 (RUNX family transcription factor 1)
- BNIP3L (BCL2 interacting protein 3 like)
- OPTN (optineurin)
- HUWE1 (HECT, UBA and WWE domain containing E3 ubiquitin protein ligase 1)
- FTH1 (ferritin heavy chain 1)
- PRKAG2 (protein kinase AMP-activated non-catalytic subunit gamma 2)
- EGLN1 (egl-9 family hypoxia inducible factor 1)
- P4HA1 (prolyl 4-hydroxylase subunit alpha 1)
- BACE2 (beta-secretase 2)
- ZEB1 (zinc finger E-box binding homeobox 1)
- ATP13A3 (ATPase 13A3)
- TEAD1 (TEA domain transcription factor 1)
- MLLT10 (MLLT10 histone lysine methyltransferase DOT1L cofactor)
- FBXL7 (F-box and leucine rich repeat protein 7)
- ZNF292 (zinc finger protein 292)
- ADM (adrenomedullin)
- ZBTB7C (zinc finger and BTB domain containing 7C)
- TNIP1 (TNFAIP3 interacting protein 1)
- ANKIB1 (ankyrin repeat and IBR domain containing 1)
- WDFY1 (WD repeat and FYVE domain containing 1)
- TTC3 (tetratricopeptide repeat domain 3)
- KMT2E (lysine methyltransferase 2E (inactive))
- YEATS2 (YEATS domain containing 2)
- AGPAT5 (1-acylglycerol-3-phosphate O-acyltransferase 5)
- WSB1 (WD repeat and SOCS box containing 1)
- TPM3 (tropomyosin 3)
- THBS2 (thrombospondin 2)
- RNF19A (ring finger protein 19A, RBR E3 ubiquitin protein ligase)
- NGLY1 (N-glycanase 1)
- NHS (NHS actin remodeling regulator)
- GULP1 (GULP PTB domain containing engulfment adaptor 1)
- NAP1L4 (nucleosome assembly protein 1 like 4)
- SH3BP5 (SH3 domain binding protein 5)
- ARHGAP12 (Rho GTPase activating protein 12)
- CAMSAP2 (calmodulin regulated spectrin associated protein family member 2)
- MYH9 (myosin heavy chain 9)
- CLIP2 (CAP-Gly domain containing linker protein 2)
- EEF2 (eukaryotic translation elongation factor 2)
- RASA2 (RAS p21 protein activator 2)
- SHB (SH2 domain containing adaptor protein B)
- SP3 (Sp3 transcription factor)
- SLC6A6 (solute carrier family 6 member 6)
- MIMS1 (mitochondrial inner membrane structural 1)
- BCL2L1 (BCL2 like 1)
- IQSEC1 (IQ motif and Sec7 domain ArfGEF 1)
- FNBP1 (formin binding protein 1)
- PHC3 (polyhomeotic homolog 3)
- SLC5A3 (solute carrier family 5 member 3)
- AKT3 (AKT serine/threonine kinase 3)
- CD44 (CD44 molecule (IN blood group))
- SMG1 (SMG1 nonsense mediated mRNA decay associated PI3K related kinase)
- GOLGA4 (golgin A4)
- ANKRD36C (ankyrin repeat domain 36C)
- INSIG1 (insulin induced gene 1)
- KDM3A (lysine demethylase 3A)
- MTCL1 (microtubule crosslinking factor 1)
- MXI1 (MAX interactor 1, dimerization protein)
- NDST1 (N-deacetylase and N-sulfotransferase 1)
- VEGFA (vascular endothelial growth factor A)
- MDM2 (MDM2 proto-oncogene)
- PFKP (phosphofructokinase, platelet)
- RNMT (RNA guanine-7 methyltransferase)
- UGCG (UDP-glucose ceramide glucosyltransferase)
- AVL9 (AVL9 cell migration associated)
- UBA6 (ubiquitin like modifier activating enzyme 6)
- POLR2A (RNA polymerase II subunit A)
- FNBP4 (formin binding protein 4)
- RNF168 (ring finger protein 168)
- SCD (stearoyl-CoA desaturase)
- PCGF5 (polycomb group ring finger 5)
- ADAR (adenosine deaminase RNA specific)
- ZMIZ1 (zinc finger MIZ-type containing 1)
- INSIG2 (insulin induced gene 2)
- RHOBTB3 (Rho related BTB domain containing 3)
- IRF2BP2 (interferon regulatory factor 2 binding protein 2)
- STK10 (serine/threonine kinase 10)

Decreased expression (100):
TMSB10, VIM, IGFBP3, SPARC, MAP1B, ADAMTS6, SERPINE1, GAPDH, S100A10, FN1, LOX, ABI3BP, SAMD9, SLC38A1, PLAT, ZC3HAV1, RSAD2, S100A6, DIRAS3, TAGLN2, SEMA3C, IFIT2, ASPH, HLA-B, B2M,
IFIT3, SUCNR1, NAV1, HSPB1, HSPA5, SH3KBP1, IFI16, ALCAM, TRIO, MT2A, PHLDB2, PRSS23, CSTB, ABL2, CDH13, SP100, LRRC17, RIGI, DST, IFITM3, MAP4K4, SORBS2, KCNQ5, MX2, ISG15,
ANXA2, POTEF, CAVIN1, LMNA, IL7R, OASL, WARS1, ARL15, PLOD2, PRRC2C, UAP1, TMSB4X, NUCKS1, LRRFIP1, TFPI, TIMP2, CDK6, TAX1BP1, S100A11, COL1A1, TENM3, ITGA2, TUBB4B, ARID5B, HSP90AA1,
PKM, KRT81, HLA-C, RASAL2, DGKG, CUX1, ARPC2, ATP1B1, S100A4, BSG, IGFN1, CALM1, VCL, FLT1, LOC112694756, SOD2, MT1X, TPM4, FSTL1, SLC38A2, ANKRD11, PFN1, EGR1, PITPNC1, SEPTIN7
